Organism: Homo sapiens
Source: Enrichr library Old CMAP
Set type: genes differentially expressed after treatment with a drug or compound
Resource: http://www.broadinstitute.org/cmap/

Up-regulated or higher (100):
- ABCG1 (ATP binding cassette subfamily G member 1)
- ABCG4 (ATP binding cassette subfamily G member 4)
- ABHD2 (abhydrolase domain containing 2, acylglycerol lipase)
- ACTC1 (actin alpha cardiac muscle 1)
- ADAM28 (ADAM metallopeptidase domain 28)
- ADGRG6 (adhesion G protein-coupled receptor G6)
- ALDH1L1 (aldehyde dehydrogenase 1 family member L1)
- ANK3 (ankyrin 3)
- APAF1 (apoptotic peptidase activating factor 1)
- AREG (amphiregulin)
- ARNT (aryl hydrocarbon receptor nuclear translocator)
- ATP10A (ATPase phospholipid transporting 10A (putative))
- ATP9B (ATPase phospholipid transporting 9B)
- BANK1 (B cell scaffold protein with ankyrin repeats 1)
- BORCS6 (BLOC-1 related complex subunit 6)
- CABP2 (calcium binding protein 2)
- CACNB1 (calcium voltage-gated channel auxiliary subunit beta 1)
- CACNB3 (calcium voltage-gated channel auxiliary subunit beta 3)
- CCR9 (C-C motif chemokine receptor 9)
- CDH8 (cadherin 8)
- CEACAM7 (CEA cell adhesion molecule 7)
- CHD2 (chromodomain helicase DNA binding protein 2)
- CLMN (calmin)
- COLQ (collagen like tail subunit of asymmetric acetylcholinesterase)
- CREBBP (CREB binding lysine acetyltransferase)
- CRYL1 (crystallin lambda 1)
- CTRB2 (chymotrypsinogen B2)
- CYRIA (CYFIP related Rac1 interactor A)
- DMC1 (DNA meiotic recombinase 1)
- DNAJA4 (DnaJ heat shock protein family (Hsp40) member A4)
- DNAJB5 (DnaJ heat shock protein family (Hsp40) member B5)
- DNAJC4 (DnaJ heat shock protein family (Hsp40) member C4)
- DYRK3 (dual specificity tyrosine phosphorylation regulated kinase 3)
- EEF1A2 (eukaryotic translation elongation factor 1 alpha 2)
- ENTPD7 (ectonucleoside triphosphate diphosphohydrolase 7)
- EYA3 (EYA transcriptional coactivator and phosphatase 3)
- FABP3 (fatty acid binding protein 3)
- FBXO31 (F-box protein 31)
- FGF4 (fibroblast growth factor 4)
- FLJ00049
- FLRT1 (fibronectin leucine rich transmembrane protein 1)
- FMO5 (flavin containing dimethylaniline monoxygenase 5)
- GPRIN2 (G protein regulated inducer of neurite outgrowth 2)
- GSN (gelsolin)
- H4C5 (H4 clustered histone 5)
- HIC2 (HIC ZBTB transcriptional repressor 2)
- HIPK3 (homeodomain interacting protein kinase 3)
- ICA1 (islet cell autoantigen 1)
- IDS (iduronate 2-sulfatase)
- IFIT5 (interferon induced protein with tetratricopeptide repeats 5)
- KCNS1 (potassium voltage-gated channel modifier subfamily S member 1)
- KIF1A (kinesin family member 1A)
- LAMP1 (lysosome associated membrane protein 1)
- LILRB2 (leukocyte immunoglobulin like receptor B2)
- MAP4 (microtubule associated protein 4)
- MAP4K1 (mitogen-activated protein kinase kinase kinase kinase 1)
- MAPK14 (mitogen-activated protein kinase 14)
- MAU2 (MAU2 sister chromatid cohesion factor)
- MED25 (mediator complex subunit 25)
- MLLT10 (MLLT10 histone lysine methyltransferase DOT1L cofactor)
- MYOF (myoferlin)
- NBR2 (neighbor of BRCA1 lncRNA 2)
- NCOA2 (nuclear receptor coactivator 2)
- NDE1 (nudE neurodevelopment protein 1)
- NFATC1 (nuclear factor of activated T cells 1)
- NUDT18 (nudix hydrolase 18)
- OR2F1 (olfactory receptor family 2 subfamily F member 1)
- PAPPA (pappalysin 1)
- PDGFA (platelet derived growth factor subunit A)
- PLCD1 (phospholipase C delta 1)
- PRB1 (proline rich protein BstNI subfamily 1)
- PSEN2 (presenilin 2)
- PSG4 (pregnancy specific beta-1-glycoprotein 4)
- PTGES2 (prostaglandin E synthase 2)
- RAB3D (RAB3D, member RAS oncogene family)
- RTEL1 (regulator of telomere elongation helicase 1)
- RTL8A (retrotransposon Gag like 8A)
- RXRB (retinoid X receptor beta)
- SAMD4A (sterile alpha motif domain containing 4A)
- SCAMP5 (secretory carrier membrane protein 5)
- SEMA3A (semaphorin 3A)
- SEMA4C (semaphorin 4C)
- SENP3 (SUMO specific peptidase 3)
- SERPINA5 (serpin family A member 5)
- SFRP4 (secreted frizzled related protein 4)
- SIRPB1 (signal regulatory protein beta 1)
- SLC19A1 (solute carrier family 19 member 1)
- SLC25A17 (solute carrier family 25 member 17)
- SLC7A2 (solute carrier family 7 member 2)
- SPDEF (SAM pointed domain containing ETS transcription factor)
- STAT4 (signal transducer and activator of transcription 4)
- TADA2A (transcriptional adaptor 2A)
- TADA3 (transcriptional adaptor 3)
- TMSB15A (thymosin beta 15A)
- TRABD (TraB domain containing)
- WDR55 (WD repeat domain 55)
- ZC3H7B (zinc finger CCCH-type containing 7B)
- ZNF696 (zinc finger protein 696)
- ZNF821 (zinc finger protein 821)
- ZNF862 (zinc finger protein 862)

Down-regulated or lower (100):
- DTX4 (deltex E3 ubiquitin ligase 4)
- MINAR1 (membrane integral NOTCH2 associated receptor 1)
- UNC119 (unc-119 lipid binding chaperone)
- ZNF254 (zinc finger protein 254)
- RHBDF2 (rhomboid 5 homolog 2)
- SHARPIN (SHANK associated RH domain interactor)
- SLC68A1 (solute carrier family 68 member 1)
- ZC3H3 (zinc finger CCCH-type containing 3)
- DVL1 (dishevelled segment polarity protein 1)
- H2AC17 (H2A clustered histone 17)
- PEX13 (peroxisomal biogenesis factor 13)
- XRCC3 (X-ray repair cross complementing 3)
- TRPV6 (transient receptor potential cation channel subfamily V member 6)
- EPHX1 (epoxide hydrolase 1)
- TRPV2 (transient receptor potential cation channel subfamily V member 2)
- BIN3-IT1 (BIN3 intronic transcript 1)
- MAK (male germ cell associated kinase)
- PDGFD (platelet derived growth factor D)
- TAF5L (TATA-box binding protein associated factor 5 like)
- CTNNBIP1 (catenin beta interacting protein 1)
- TNFSF9 (TNF superfamily member 9)
- S1PR4 (sphingosine-1-phosphate receptor 4)
- SYCP2 (synaptonemal complex protein 2)
- PRR7 (proline rich 7, synaptic)
- ARID3B (AT-rich interaction domain 3B)
- RNF19A (ring finger protein 19A, RBR E3 ubiquitin protein ligase)
- ZDHHC14 (zDHHC palmitoyltransferase 14)
- RNPEPL1 (arginyl aminopeptidase like 1)
- POR (cytochrome p450 oxidoreductase)
- ARSB (arylsulfatase B)
- MACF1 (microtubule actin crosslinking factor 1)
- GNL3LP1 (G protein nucleolar 3 like pseudogene 1)
- SLC22A14 (solute carrier family 22 member 14)
- USB1 (U6 snRNA biogenesis phosphodiesterase 1)
- TRPV1 (transient receptor potential cation channel subfamily V member 1)
- SMA4
- EDAR (ectodysplasin A receptor)
- PIK3R5 (phosphoinositide-3-kinase regulatory subunit 5)
- TPT1P8 (TPT1 pseudogene 8)
- ALPK1 (alpha kinase 1)
- COQ4 (coenzyme Q4)
- TMEM212 (transmembrane protein 212)
- ZNF174 (zinc finger protein 174)
- C5 (complement C5)
- PPP1R3C (protein phosphatase 1 regulatory subunit 3C)
- ZNF749 (zinc finger protein 749)
- FKBP8 (FKBP prolyl isomerase 8)
- FBXL7 (F-box and leucine rich repeat protein 7)
- DOK5 (docking protein 5)
- MYOZ3 (myozenin 3)
- PSKH1 (protein serine kinase H1)
- PPDPF (pancreatic progenitor cell differentiation and proliferation factor)
- CCDC186 (coiled-coil domain containing 186)
- RAB3IL1 (RAB3A interacting protein like 1)
- KCNMB1 (potassium calcium-activated channel subfamily M regulatory beta subunit 1)
- PNOC (prepronociceptin)
- HIRA (histone cell cycle regulator)
- ZNF219 (zinc finger protein 219)
- ZC2HC1A (zinc finger C2HC-type containing 1A)
- B4GALT2 (beta-1,4-galactosyltransferase 2)
- GABRR2 (gamma-aminobutyric acid type A receptor subunit rho2)
- MICA (MHC class I polypeptide-related sequence A)
- APOBEC3C (apolipoprotein B mRNA editing enzyme catalytic subunit 3C)
- BPI (bactericidal permeability increasing protein)
- C6orf47 (chromosome 6 open reading frame 47)
- EXD3 (exonuclease 3'-5' domain containing 3)
- SEMA3G (semaphorin 3G)
- C11orf68 (chromosome 11 open reading frame 68)
- SNX16 (sorting nexin 16)
- OXTR (oxytocin receptor)
- TEC (tec protein tyrosine kinase)
- LRP3 (LDL receptor related protein 3)
- RETN (resistin)
- POMGNT1 (protein O-linked mannose N-acetylglucosaminyltransferase 1 (beta 1,2-))
- CAMKMT (calmodulin-lysine N-methyltransferase)
- DGAT1 (diacylglycerol O-acyltransferase 1)
- JUNB (JunB proto-oncogene, AP-1 transcription factor subunit)
- TOR4A (torsin family 4 member A)
- LOC100287025
- FOSB (FosB proto-oncogene, AP-1 transcription factor subunit)
- CTSD (cathepsin D)
- ATG9A (autophagy related 9A)
- IGF2BP2 (insulin like growth factor 2 mRNA binding protein 2)
- SNAI1 (snail family transcriptional repressor 1)
- LHFPL6 (LHFPL tetraspan subfamily member 6)
- HP (haptoglobin)
- PER3 (period circadian regulator 3)
- SPR (sepiapterin reductase)
- SPATA2L (spermatogenesis associated 2 like)
- CEP295 (centrosomal protein 295)
- GCH1 (GTP cyclohydrolase 1)
- LOC171220
- CCL4 (C-C motif chemokine ligand 4)
- MAP4K2 (mitogen-activated protein kinase kinase kinase kinase 2)
- FMOD (fibromodulin)
- KRT8P12 (keratin 8 pseudogene 12)
- DDN (dendrin)
- KLK5 (kallikrein related peptidase 5)
- KHDRBS3 (KH RNA binding domain containing, signal transduction associated 3)
- SPIDR (scaffold protein involved in DNA repair)

Gene set: retrorsine-2129
